Organism: Homo sapiens
Source: Enrichr library L1000 Kinase and GPCR Perturbations
Set type: genes differentially expressed after knockdown, knockout, mutation or overexpression of the named gene
Resource: https://clue.io/

Up-regulated or higher (300):
A2M, ABCG4, ACRV1, ADAM18, ADAM20, ADAM5, AKIRIN2-AS1, ANKRD7, AP4E1, ARHGAP11A, ARID3B, ARL4D, ARR3, ASIC1, ATP7B, ATXN7L1, AURKC, BAIAP2, BTBD7, CAAP1, CACTIN, CADM4, CCDC57, CCDC7, CCDC70,
CDH20, CEP41, CHRNA10, CLDN14, CLEC4M, CRABP2, CRADD, CRHR1, CSNK1G1, CST8, CSTF2, CT62, CTAGE1, CTNNA3, CUX1, CYLC1, CYLC2, CYP2R1, CYRIB, DCAF13, DCAF15, DCAKD, DMRT1, DUS4L, DYRK1B,
EEF1A1, EEF1G, EPB41L5, EPHB2, EPPIN, ERP44, ESRRA, ETV2, ETV3, EXOSC2, FAM182B, FAM186A, FAM224A, FAU, FBXO22, FBXO4, FERRY3, FGF23, FOXD2, FOXN1, FRAS1, G3BP1, GABRG3, GALR2, GAPDH,
GARNL3, GLP2R, GNL3LP1, GPATCH8, GPR25, GPR32, GPR85, GRIK5, GRM8, GRTP1, H2AC15, H2BC13, H3-4, HCRT, HCRTR1, HDGFL3, HEXA-AS1, HNRNPH3, HOXA2, HOXB5, HOXD3, HOXD9, HRH4, HS3ST3B1, ID2B,
IFNA2, IGHG1, IL21, IL33R, INVS, ISG20L2, IST1, KCNC2, KCNG1, KCNK15, KHDC4, KIR3DX1, KLF17P1, KLHL25, KLK15, KMT2D, KRT33B, KRT35, KRTAP1-3, KRTAP4-7, KRTAP5-9, LAGE3, LARS2, LDHC, LETM1,
LGALS4, LINC02249, LOC100130354, LOC100506571, LOC100507630, LOC51145, LOC57399, LOC79999, LOC92249, LPAL2, LPAR4, LPCAT3, LRRC37BP1, MAGEB3, MAGEB4, MAGIX, MATN1, MATN4, MED27, MED8, MEF2D, MKRN3, MOS, MOSPD3, MR1,
MROH9, MRPS14, MUSK, MYCNOS, MYOD1, MYT1, NDUFAF5, NEURL1, NGDN, NIN, NOL10, NR6A1, NRF1, NSD3, NUP188, NYX, ODAD2, OPRM1, OR1A1, OR7A5, OSBPL7, P2RX2, PAPPA2, PBOV1, PDCD2,
PDE10A, PDE3A, PDE7B, PDS5A, PEAK1, PHF2, PHF8, PIN4, PIWIL2, POU3F4, PPARA, PPIA, PPP1R2C, PRKAA2, PRKAG2, PRKG2, PRKN, PSD, PSMD5, PSMF1, RABEP2, RABL6, RALGPS1, RARB, RBM15B,
RBMX, RCE1, RECQL5, RGSL1, RND2, RNF32, RPL12, RPL13A, RPL18, RPL19, RPL23, RPL23A, RPL27, RPL3, RPL30, RPL32, RPL37, RPL39, RPL41, RPL5, RPL7, RPL7A, RPL9, RPLP0, RPS10,
RPS12, RPS16, RPS18, RPS20, RPS21, RPS23, RPS24, RPS3A, RPS4X, RPS6, RPSA, S100A5, SDC1, SEPTIN2, SERPINA3, SGCB, SIGLEC8, SLC25A10, SLC35F5, SLC38A1, SLC5A7, SMAD6, SMG6, SMIM2, SOCS7,
SOX30, SPACA1, SSTR5, STAT5B, TBR1, TBX19, TBX4, TCP11, TEDAR, TEX41, THOC6, TIMM8A, TMCO6, TMEM94, TMSB4Y, TOP3A, TPT1, TRAPPC9, TRGV5, TRMO, TRPC3, TRPV5, TSR2, TTTY2, U2AF2,
UBXN1, ULBP1, UNC5C, USP49, VPS35L, VPS41, WNT6, WRNIP1, XAB2, YBX3, ZBTB22, ZFP64, ZFPL1, ZFR2, ZKSCAN5, ZMAT4, ZNF197, ZNF205-AS1, ZNF234, ZNF280B, ZNF335, ZNF446, ZNF484, ZNF613, ZNF764

Down-regulated or lower (300):
AAK1, ABCD2, ABCD4, ACSL3, ACTN4, ADAM22, ADGRB3, ADPRH, ADRA1D, AGER, ALX4, ANK1, AP2A2, APOE, APPBP2, ARHGEF12, ARHGEF15, ASIP, ATP2B3, AVP, B3GALT1, B3GNT4, BAG1, BICRAL, BMP2K,
BTN2A3P, C22orf46P, CACNA1G, CALM1, CAPN7, CCDC33, CCND3, CCT8L2, CD320, CD58, CDC25B, CDX4, CEACAM21, CERNA1, CFAP46, CIITA, CLIC4, CLN6, CNTNAP3B, COLEC10, CSRP1, CTAGE11P, CTIF, CTSD, CXCR4,
CYSLTR1, DCHS2, DCK, DCLRE1C, DCTD, DDAH1, DENND2D, DERL1, DGCR5, DLG2, DMTN, DNAJB12, DNAJC16, DNM1L, DNPEP, DOC2B, DOK1, DOK3, DOT1L, DPF3, DRD3, DST, DSTYK, DUSP6, ECE1,
ECH1, EDA, EFCC1, EMC3, EPB41, EPB41L4A, EPHA1, ESR2, FAM149B1, FAM89B, FAS, FEZ2, FGF6, FICD, FLJ20712, FOXN3-AS2, GAB1, GABBR1, GADD45GIP1, GAS2L1, GATA2, GATA3, GCNT2, GCNT4, GFRA3,
GGA1, GIT2, GLRB, GMEB2, GMNN, GNAS, GOSR2, GPR31, GPR45, GRID2, GRIN1, GYPB, H2BC9, H3-3B, H4C6, HBQ1, HECW1, HFE, HLCS, HSPA12A, HTR1D, IAPP, IARS2, IER3, IFIH1,
IFT46, IL27RA, INCENP, INKA2, JPT2, KCNQ4, KEL, KIAA0509, KIR2DL3, KIR2DS3, KLHL22, KLHL35, KLK14, KRT37, LBR, LCAT, LILRA6, LMF2, LOC100131298, LOC100131532, LOC79015, LOXL3, LRRC3, LY9, LYZL6,
MADCAM1, MAN1A2, MAP3K10, MAP3K6, MAPK13, MAPKAPK2, MBD4, MC5R, MCM3, MEG3, MFN1, MGAT3, MIP, MLLT10, MOBP, MS4A2, MSH6, MTHFD2, MTMR3, MTSS1, MYC, MYCBP2, NCAPH2, NDST4, NENF,
NEU3, NFKB2, NOS1, NTSR2, ORC3, OTUB2, P2RX6, P2RY6, PACC1, PARP2, PAX1, PAX7, PCDHA2, PCDHGA11, PDZD7, PFKFB1, PHLDB1, PIAS2, PITX3, PKD2L2, PLK4, PLOD3, POLR2I, POU6F1, PPIEL,
PPP1R2, PPP2R5A, PPP6R2, PPY2P, PRDM11, PRDM5, PRLH, PROS1, PYGO1, R3HDM1, RAB33B, RAB3GAP2, RAP1GAP, RBM5, RFNG, RGS6, RHCE, RHD, RIMS3, RIPK1, RNASEL, RNGTT, ROCK1, RRAGA, RXRB,
SAG, SBSPON, SCN1B, SCN8A, SCTR, SDHB, SEMA3G, SENP7, SH2D3C, SLC12A4, SLC1A6, SLC25A22, SLC26A10P, SLC35F2, SLC5A6, SLC7A4, SLC9A2, SMAD5-AS1, SMARCA5, SNCG, SOCS1, SP100, SPAG11B, SPIN2A, SPTB,
SQSTM1, SRSF10, ST14, SUZ12, SYDE1, TAAR3P, TAF4B, TAPT1, TES, TEX13B, TEX28, TF, TFIP11, THAP7, THAP9, THPO, TIMELESS, TLE1, TNFRSF21, TNPO2, TOGARAM1, TOP3B, TP53BP1, TPGS2, TRIM10,
TRIP11, TRO, TSPO2, TSSK2, UBA6, USP14, USP34, USP53, VDAC1, VSIG10, WBP4, WDR62, WNT8B, ZFP2, ZMYM1, ZNF318, ZNF460, ZNF550, ZNF623, ZNF671, ZNF695, ZNF839, ZNRF4, ZPR1P1, ZW10

Gene list: CXCR4 knockdown 96h HT29
